Organism: Homo sapiens
Source: Harmonizome dataset Carcinogenome Chemical Perturbation Carcinogenicity Signatures
Set type: small molecule perturbation
Association: gene-small molecule perturbation associations by differential expression of gene following small molecule perturbation
Measurement: gene expression by L1000 assay

Increased expression (13):
PTGS2, WIF1, CARMIL1, MAMLD1, VGLL4, ACAA1, CASP7, APOE, ABI1, ANO10, SPTSSA, SLC25A5, WDR41

Decreased expression (23):
- RPIA (ribose 5-phosphate isomerase A)
- STUB1 (STIP1 homology and U-box containing protein 1)
- CREG1 (cellular repressor of E1A stimulated genes 1)
- NSDHL (NAD(P) dependent 3-beta-hydroxysteroid dehydrogenase NSDHL)
- SORBS3 (sorbin and SH3 domain containing 3)
- SGK1 (serum/glucocorticoid regulated kinase 1)
- IFRD2 (interferon related developmental regulator 2)
- TMEM115 (transmembrane protein 115)
- TAC4 (tachykinin precursor 4)
- HEATR1 (HEAT repeat containing 1)
- RNF123 (ring finger protein 123)
- MYBPC2 (myosin binding protein C2)
- KRT14 (keratin 14)
- SPRY1 (sprouty RTK signaling antagonist 1)
- FAT2 (FAT atypical cadherin 2)
- GDF15 (growth differentiation factor 15)
- PER3 (period circadian regulator 3)
- ANXA1 (annexin A1)
- MAFB (MAF bZIP transcription factor B)
- FKTN (fukutin)
- CAPN15 (calpain 15)
- LTA4H (leukotriene A4 hydrolase)
- PCBP1 (poly(rC) binding protein 1)

Set: CRCGN017_MCF10A.WT.HP_24H:I15
trans-cinnamaldehyde 11.2 um perturbation at 24 h in MCF10A.WT.HP (Carcinogenome)
